Gene set: CPC006 JHUEM2 6H-BRD-K05649647-20.0
Species: Homo sapiens
Database: Enrichr library LINCS L1000 Chem Pert
Set type: genes differentially expressed after treatment with a drug or compound
Resource: https://clue.io/

Up-regulated or higher (72):
AKR1C2 ATP2A3 MNAT1 NOX4 SMYD3 FAM234B DNMT3L ITGA6 RAB3GAP1 APEH C2CD5 PPP1CA NR0B2 OGT KDM4C FERMT2 GRID2 CRBN CLCNKB CPD MIS18A ASMTL CDH3 ZNF451 TJAP1
MPZL1 GUF1 EPN2 ITCH SLC25A13 ZZEF1 ITGA5 ZNF839 HHLA1 ZKSCAN5 USP15 PRCP NR0B1 ITPK1 PNLIPRP2 TAF4 CDHR1 CYB561 CCL25 ZZZ3 MVB12B FBXO9 DECR2 AASS RBKS
ADAM10 TNK2 ADH5 CD40 LGI1 LOX C5 TOX4 ZNF768 ELAC2 CBLL1 DTNA HAVCR1 RPA2 CYP2J2 ASRGL1 C11orf71 TBC1D1 TRIM13 CA14 CTRB2 PLS1

Down-regulated or lower (98):
ABCC3, ACKR4, ADAM28, AHCYL2, ALDH9A1, ALDOA, AMZ2, ANK1, ANXA11, AP1M2, API5, APRT, ARID1A, ARID3B, ARPP19, ASAP3, ASGR2, ATP2A3, ATP6V0A2, ATP6V1C1, ATP9A, AVEN, B3GALT1, BABAM2, BAD,
BBS4, BCAT1, BCLAF1, BEND5, BLCAP, BNC2, CCL5, CD2BP2, CD55, CD7, CD8B, CDC14B, CENPC, CENPM, CHKA, CIB2, CLEC1B, CNOT8, CNTNAP1, COL18A1, CORO1A, CPEB3, CPNE6, CTNNA1, DCTN3,
DIO1, DNAJC9, DYNLL1, EEF1D, EEF1G, EHMT1, ELAVL1, EML3, EPB41L1, ESRRA, FAM13A, FDPS, GORASP2, GPRASP3, HAT1, HFE, HLF, HLTF, IFNA2, IL1R1, NIBAN1, NPR2, NRSN2, NRTN, PSMG1,
PUF60, RAB11FIP2, REX1BD, RFX5, RRN3, SLC25A16, STK10, SUGCT, TJP1, ZNF586, ZNF783, ZNF787, ZNF79, ZNHIT2, ZNHIT3, ZNHIT6, ZSCAN18, ZSCAN2, ZSCAN5A, ZSWIM1, ZWILCH, ZXDB, ZXDC
